erythromycin-6729
Homo sapiens, Harmonizome dataset CMAP Signatures of Differentially Expressed Genes for Small Molecules

Set type: small molecule perturbation
Association: gene-small molecule associations by differential expression of gene following small molecule perturbation
Measurement: gene expression by microarray

Increased expression (98):
RAPGEF1, RUNX1, CEACAM7, TLR1, PCDHB13, SCRT1, KIR2DL3, DUSP9, GNA15, SOCS3, MEG3, MYCN, LAPTM5, CCDC71, ZNF609, ASCL1, GABRB2, PIK3CD, CCDC28B, GABRR2, HIPK3, AP2A2, ZNF154, FAM234B, TFAP2B,
FBLN1, ELK1, TNNT3, CTDSPL, HAP1, KRAS, EFHC2, CD82, ATP2B4, NNMT, TRH, ALDH1L1, SGSM3, IL11, MNMIP1, POU6F1, PTGDR2, CDH6, DLC1, KAZALD1, DNAAF1, RUNDC3A, KCNJ13, TRIM29, APC2,
LYZ, PGAM2, SRGAP3, EPS8L1, GRIK5, ZNF688, PKNOX1, H3C11, ITGB6, PLD1, HHLA1, PSMD5, OMD, CWH43, ROR2, CLSPN, GUCY1A2, BTN3A1, DTNB, HIP1, EFNB1, GPR21, TRPC3, PASK, IGFBP7,
TBXA2R, VAX2, NXPH4, CDC14A, CLDN18, CDC42, LGALS8, PCDHGB6, POU5F1B, GGT1, NEK9, TSPAN2, SLCO2A1, CST5, MS4A5, PALM, MRPS18C, PCDHGA11, ZFHX2, NRAP, CRHR1, KRT38, LAIR2

Decreased expression (99):
- ACAD10 (acyl-CoA dehydrogenase family member 10)
- ACE (angiotensin I converting enzyme)
- ACKR3 (atypical chemokine receptor 3)
- AFAP1 (actin filament associated protein 1)
- AGMAT (agmatinase (putative))
- ALDH2 (aldehyde dehydrogenase 2 family member)
- AP1G2 (adaptor related protein complex 1 subunit gamma 2)
- APOC4 (apolipoprotein C4)
- ARHGAP45 (Rho GTPase activating protein 45)
- ATP1A3 (ATPase Na+/K+ transporting subunit alpha 3)
- AUH (AU RNA binding methylglutaconyl-CoA hydratase)
- AVPI1 (arginine vasopressin induced 1)
- AXIN1 (axin 1)
- B4GALNT1 (beta-1,4-N-acetyl-galactosaminyltransferase 1)
- BOLA1 (bolA family member 1)
- BTBD8 (BTB domain containing 8)
- CA5B (carbonic anhydrase 5B)
- CASS4 (Cas scaffold protein family member 4)
- CCNA1 (cyclin A1)
- CD79A (CD79a molecule)
- CEACAM6 (CEA cell adhesion molecule 6)
- CLDN15 (claudin 15)
- CLIC3 (CLIC family member 3)
- CLUHP3 (CLUH pseudogene 3)
- CNN1 (calponin 1)
- CPZ (carboxypeptidase Z)
- DAGLA (diacylglycerol lipase alpha)
- DCSTAMP (dendrocyte expressed seven transmembrane protein)
- DDX6 (DEAD-box helicase 6)
- DMTN (dematin actin binding protein)
- DNAAF11 (dynein axonemal assembly factor 11)
- DNAJC12 (DnaJ heat shock protein family (Hsp40) member C12)
- DRC9 (dynein regulatory complex subunit 9)
- DTX2 (deltex E3 ubiquitin ligase 2)
- ELP6 (elongator acetyltransferase complex subunit 6)
- ERN2 (endoplasmic reticulum to nucleus signaling 2)
- EXD3 (exonuclease 3'-5' domain containing 3)
- FAAP100 (FA core complex associated protein 100)
- FLT4 (fms related receptor tyrosine kinase 4)
- FOXRED2 (FAD dependent oxidoreductase domain containing 2)
- FRAT1 (FRAT regulator of Wnt signaling pathway 1)
- GTF2A1 (general transcription factor IIA subunit 1)
- H2AC13 (H2A clustered histone 13)
- H2AC17 (H2A clustered histone 17)
- H2BC15 (H2B clustered histone 15)
- H3C2 (H3 clustered histone 2)
- HERC6 (HECT and RLD domain containing E3 ubiquitin protein ligase family member 6)
- HESX1 (HESX homeobox 1)
- HIRA (histone cell cycle regulator)
- HNRNPA3P1 (heterogeneous nuclear ribonucleoprotein A3 pseudogene 1)
- HOOK1 (hook microtubule tethering protein 1)
- HSPA1L (heat shock protein family A (Hsp70) member 1 like)
- HSPB6 (heat shock protein family B (small) member 6)
- JUNB (JunB proto-oncogene, AP-1 transcription factor subunit)
- KIRREL1 (kirre like nephrin family adhesion molecule 1)
- KMT5A (lysine methyltransferase 5A)
- LIFR (LIF receptor subunit alpha)
- LIG4 (DNA ligase 4)
- MAPK12 (mitogen-activated protein kinase 12)
- MILR1 (mast cell immunoglobulin like receptor 1)
- MUC3B (mucin 3B, cell surface associated)
- MXD3 (MAX dimerization protein 3)
- MYO1F (myosin IF)
- NT5M (5',3'-nucleotidase, mitochondrial)
- OSBP2 (oxysterol binding protein 2)
- OVGP1 (oviductal glycoprotein 1)
- PALMD (palmdelphin)
- PCOTH (prostate and testis expressed opposite C1QTNF9B and MIPEP)
- PLEKHO1 (pleckstrin homology domain containing O1)
- PPP1R3C (protein phosphatase 1 regulatory subunit 3C)
- PPP4R3B (protein phosphatase 4 regulatory subunit 3B)
- PTK6 (protein tyrosine kinase 6)
- QSER1 (glutamine and serine rich 1)
- RAPGEFL1 (Rap guanine nucleotide exchange factor like 1)
- RNF25 (ring finger protein 25)
- RPL23AP32 (ribosomal protein L23a pseudogene 32)
- RTL10 (retrotransposon Gag like 10)
- RWDD2A (RWD domain containing 2A)
- SCN1B (sodium voltage-gated channel beta subunit 1)
- SCN8A (sodium voltage-gated channel alpha subunit 8)
- SERPINB2 (serpin family B member 2)
- SLC16A10 (solute carrier family 16 member 10)
- SNTG1 (syntrophin gamma 1)
- ST6GALNAC4 (ST6 N-acetylgalactosaminide alpha-2,6-sialyltransferase 4)
- TAGLN3 (transgelin 3)
- TM7SF3 (transmembrane 7 superfamily member 3)
- TRAPPC14 (trafficking protein particle complex subunit 14)
- TRMT2A (tRNA methyltransferase 2A)
- TRPV6 (transient receptor potential cation channel subfamily V member 6)
- TUBA4B (tubulin alpha 4b)
- WDR25 (WD repeat domain 25)
- WNT7A (Wnt family member 7A)
- XRCC3 (X-ray repair cross complementing 3)
- YY2 (YY2 transcription factor)
- ZNF215 (zinc finger protein 215)
- ZNF253 (zinc finger protein 253)
- ZNF552 (zinc finger protein 552)
- ZNF668 (zinc finger protein 668)
- ZNF711 (ZFX family zinc finger ZNF711)
